# Epirubicin (hydrochloride)_Hs 766T

Organism: Homo sapiens
Source: Harmonizome dataset Tahoe Therapeutics Tahoe 100M Perturbation Atlas
Set type: drug perturbation
Association: gene-drug perturbation associations by differential expression of gene following drug perturbation
Measurement: gene expression by RNA-seq

Epirubicin (hydrochloride) perturbation in Hs 766T cell line (Tahoe Therapeutics)

Increased expression (100):
- RPS2 (ribosomal protein S2)
- CLU (clusterin)
- FLNA (filamin A)
- ARL6IP1 (ARL6 interacting reticulophagy regulator 1)
- HSP90AB1 (heat shock protein 90 alpha family class B member 1)
- KRT6A (keratin 6A)
- PODXL (podocalyxin like)
- BHLHE40 (basic helix-loop-helix family member e40)
- RPS6 (ribosomal protein S6)
- PGAM4 (phosphoglycerate mutase family member 4)
- PRRC2C (proline rich coiled-coil 2C)
- RPS3 (ribosomal protein S3)
- HSPG2 (heparan sulfate proteoglycan 2)
- RACK1 (receptor for activated C kinase 1)
- RPL4 (ribosomal protein L4)
- ANKRD33B (ankyrin repeat domain 33B)
- ETS1 (ETS proto-oncogene 1, transcription factor)
- TLN1 (talin 1)
- PLAT (plasminogen activator, tissue type)
- EEF1A1 (eukaryotic translation elongation factor 1 alpha 1)
- NPM1 (nucleophosmin 1)
- TMF1 (TATA element modulatory factor 1)
- CENPF (centromere protein F)
- PTMA (prothymosin alpha)
- RPS12 (ribosomal protein S12)
- PPP1R15A (protein phosphatase 1 regulatory subunit 15A)
- RPL21 (ribosomal protein L21)
- FLNB (filamin B)
- ITGB4 (integrin subunit beta 4)
- TOP2A (DNA topoisomerase II alpha)
- GAPDH (glyceraldehyde-3-phosphate dehydrogenase)
- CD99 (CD99 molecule (Xg blood group))
- MXRA5 (matrix remodeling associated 5)
- TPM3 (tropomyosin 3)
- MACF1 (microtubule actin crosslinking factor 1)
- SRRM1 (serine and arginine repetitive matrix 1)
- TNIP1 (TNFAIP3 interacting protein 1)
- CAPN2 (calpain 2)
- EGR1 (early growth response 1)
- NUCKS1 (nuclear casein kinase and cyclin dependent kinase substrate 1)
- MEGF6 (multiple EGF like domains 6)
- PDGFB (platelet derived growth factor subunit B)
- SRSF11 (serine and arginine rich splicing factor 11)
- SULF1 (sulfatase 1)
- UBE2C (ubiquitin conjugating enzyme E2 C)
- LAMA5 (laminin subunit alpha 5)
- HADHA (hydroxyacyl-CoA dehydrogenase trifunctional multienzyme complex subunit alpha)
- HSPA8 (heat shock protein family A (Hsp70) member 8)
- SF3A1 (splicing factor 3a subunit 1)
- ST3GAL6 (ST3 beta-galactoside alpha-2,3-sialyltransferase 6)
- NFE2L1 (NFE2 like bZIP transcription factor 1)
- NAV2 (neuron navigator 2)
- EIF4H (eukaryotic translation initiation factor 4H)
- RIN2 (Ras and Rab interactor 2)
- S100A11 (S100 calcium binding protein A11)
- CAMLG (calcium modulating ligand)
- ASAP1 (ArfGAP with SH3 domain, ankyrin repeat and PH domain 1)
- POLR2A (RNA polymerase II subunit A)
- CALM2 (calmodulin 2)
- NAP1L1 (nucleosome assembly protein 1 like 1)
- PDLIM1 (PDZ and LIM domain 1)
- FSCN1 (fascin actin-bundling protein 1)
- PMAIP1 (phorbol-12-myristate-13-acetate-induced protein 1)
- BCL9L (BCL9 like)
- DOCK5 (dedicator of cytokinesis 5)
- TMEM41B (transmembrane protein 41B)
- LMNA (lamin A/C)
- COL17A1 (collagen type XVII alpha 1 chain)
- DLGAP4 (DLG associated protein 4)
- PRP4K (pre-mRNA processing factor kinase PRP4K)
- HDGF (heparin binding growth factor)
- CREB1 (cAMP responsive element binding protein 1)
- RPL14 (ribosomal protein L14)
- CD59 (CD59 molecule (CD59 blood group))
- TMA7 (translation machinery associated 7 homolog)
- RTN4 (reticulon 4)
- HMGB2 (high mobility group box 2)
- DCBLD2 (discoidin, CUB and LCCL domain containing 2)
- NR1D1 (nuclear receptor subfamily 1 group D member 1)
- SLCO1B3 (solute carrier organic anion transporter family member 1B3)
- RBM15 (RNA binding motif protein 15)
- MYO10 (myosin X)
- CEACAM1 (CEA cell adhesion molecule 1)
- KDM5C (lysine demethylase 5C)
- TNS4 (tensin 4)
- CIRSR (corepressor of RBPJ and splicing regulator)
- OAS3 (2'-5'-oligoadenylate synthetase 3)
- RIPOR1 (RHO family interacting cell polarization regulator 1)
- VPS53 (VPS53 subunit of GARP complex)
- EIF1 (eukaryotic translation initiation factor 1)
- CNN3 (calponin 3)
- ATXN2L (ataxin 2 like)
- NCOR2 (nuclear receptor corepressor 2)
- PMM2 (phosphomannomutase 2)
- BSDC1 (BSD domain containing 1)
- SORBS3 (sorbin and SH3 domain containing 3)
- DHFR (dihydrofolate reductase)
- VCL (vinculin)
- PRPF40A (pre-mRNA processing factor 40A)
- VIM (vimentin)

Decreased expression (100):
NDRG1, LDHA, POTEF, TPT1, MT2A, CD55, MYOF, ERO1A, INTS6, S100A10, IGF2, DPYD, AHNAK, PGK1, RPLP1, ENO1, RPL35A, RPS24, RPL23, RPS13, PPDPF, CYB5R3, CD44, EIF4G3, FOXP1,
CAV1, APLP2, IFITM3, PTK2, RICTOR, IFITM1, PDE4D, YWHAB, FTL, RPL11, LMO7, MRPS6, N4BP2L2, GRB10, GNB1, NFAT5, B2M, FNDC3A, ACTN4, PSD3, ITGA6, HLA-B, SH3BGRL3, SULF2, PTPN12,
MT1E, FOXO1, ANXA2, FNDC3B, CDK6, UBC, YWHAZ, RAP1B, TMSB4X, EMP1, ZSWIM6, SMYD3, MAML2, JMJD1C, HSPA5, TSC22D1, KDM2A, ABL2, MEF2A, RAI14, CNTNAP3, PLTP, TIMP3, PALM2AKAP2, MECOM,
S100A6, DENND4C, SDCBP, FBXO11, RPL19, PJA2, BSG, BIRC6, RLF, ASH1L, MARCHF6, EXT1, COPA, RAB1A, GNAS, NSMCE2, ARHGEF12, OSMR, RPS21, TPM4, IFI27, VDAC1, DDX60, SPAG9, P4HB
